# Down-regulated Proteins In Muscles Of 10 Mon HD Q175 Vs Q20 Mice PXD010957

Organism: Homo sapiens
Source: Enrichr library HDSigDB Human 2021
Set type: gene signatures collected for Huntington's disease research
Resource: https://www.hdinhd.org/

Genes (250):
PARP12, MYLK2, ELOB, NRIP1, IQCJ-SCHIP1, BRAF, THBS2, TBK1, CUL3, TRDN, ZC3H7A, TYW5, NCBP2, MTRFR, METTL22, TNNC2, SYNGR1, FEM1A, LDHB, AMY1B, SEC14L5, ATP2A1, LMAN2L, COX11, TMEM222,
FAM185A, SIX1, RIOK3, HEATR5A, CISD1, WDR18, SMYD1, MAP4K2, MANBA, RTF1, NUP160, NRCAM, HDDC2, METAP1, AMY2A, TMEM9B, SMAD3, RTCA, RPL13, DGLUCY, ADAM17, AMY1C, PARL, RHBDF2, ARID4A,
MSH2, SMOX, SIN3A, TMEM182, IQCB1, TUBGCP2, PLSCR1, DNAJA2, DCTN6, PJA2, ACTN4, GMPR2, FBXO40, SLC16A10, PLA2G7, COA5, RNASE3, DHCR7, COG1, ABCC9, RBKS, UGP2, THEM4, VILL, PAK1IP1,
CELF2, VLDLR, PRP4K, LY6E, GTF3C1, ZC3H18, B3GAT3, SYNM, PSMC3, DDX50, SYK, IGHV2-26, PRKAB2, NAA10, CDV3, FHL3, YWHAG, CALB1, MYL7, MED1, UPF3B, AURKAIP1, GYG1, CD59, GALE,
SPCS3, HACD2, PRRC2C, GPN1, OLFML3, DDX41, KCTD15, GHR, POLR2D, CENPE, LRIG1, CAST, ADAMTS1, SPRYD3, GPCPD1, CUL4A, ADA, MAD1L1, IGKV5-2, UBE2B, SIL1, DDX24, ITM2C, NSMCE4A, MAP2K6,
SMARCD1, ATG4A, SMIM13, SMG7, RNASE2, ASB12, CCDC62, FCHSD1, NAGK, ZFP69, ITFG2, TUBG1, HK2, CALM2, RGS10, LGALS8, ARFRP1, CALM1, CTPS1, TCERG1, CAMK2A, ECI2, SMTNL2, H2AC21, MCM3AP,
ATP2A3, SLC25A32, MAP2K1, MT2A, WLS, MOV10, CPB2, AMPD1, CLEC16A, LDB3, RPAP3, NUP50, ANXA6, PET100, TRAPPC4, BCAR3, CCN1, LYPLA2, ATP2C1, PFKM, SASS6, CHDH, MKNK1, AMY2B, FBXO32,
GUCY1A1, UCHL5, CYTH3, ALDOA, HABP2, R3HCC1, ZFAND5, NKAP, ASB2, PYGO2, CLK3, PNKD, ZMAT2, RAD23B, PAIP2B, CALD1, CTNNA2, CTDNEP1, NOB1, RNF34, PGM2, INPP5D, LRRC1, SIRT4, MRPS12,
FDPS, PPP1R3C, HMGCS2, PON1, CAPN8, TGFB2, MMAB, CEBPB, NCBP2L, VRK2, PHKB, CAV2, NOVA2, MTG2, SCHIP1, LANCL1, MT1X, SMOC2, RILPL1, FGFR1OP2, GRID2, UBL3, AMY1A, EXD2, ELOA,
ME1, HDHD2, SEMA3C, MT-CO2, PPWD1, CTDSP1, KPTN, TTC28, PDLIM3, SLC16A3, PHKA1, RNASEL, WDTC1, PPP1R3D, CALM3, RCN2, PHOSPHO2, MOSPD1, MFAP1, SAR1B, BMPER, SETD6, SEL1L, TCF25, FGFBP1
